Compound: cefotetan
Species: Homo sapiens
Database: DSigDB
Evidence: expression signature from Connectivity Map microarrays

Down in MCF7 cells (1):
S100A8
